Set: Phenylephrine (hydrochloride)_A498
Species: Homo sapiens
Database: Harmonizome dataset Tahoe Therapeutics Tahoe 100M Perturbation Atlas
Description: Phenylephrine (hydrochloride) perturbation in A498 cell line (Tahoe Therapeutics)
Set type: drug perturbation
Association: gene-drug perturbation associations by differential expression of gene following drug perturbation
Measurement: gene expression by RNA-seq

Increased expression (100):
HSP90AB1, PLK2, TPM3, ATP13A3, MSN, ITGB1, GLS2, PABPC1, SERPINE1, YWHAQ, ADAM17, SPAG9, XPO1, ITGAV, B2M, UBA6, ARRDC3, NRIP1, MARCHF6, ANKRD33B, ACBD3, NRP2, WDR43, NPM1, PPP1R15A,
FMNL2, PPP1R15B, RIPK2, UGCG, RB1CC1, RBM39, BIRC6, ACTR3, SLC4A7, ZFP36L1, DDIT4, DENND4A, PDIA3, SPTBN1, LAMC1, ANXA5, GOLGA4, ZFAND3, JMJD1C, PAX8, AKT3, PALS2, CCNL1, CRY1, STAT3,
NAV2, UBR5, UACA, MBNL2, CRIM1, ABCA1, SPARC, NCKAP1, FAT1, KMT2E, SF3B1, ADAM9, POLR2B, SET, NAP1L1, YWHAG, WAC, SKIC3, GOLPH3, SUCO, MYH9, PTK2, JAK1, CPEB2, CHD1,
DNAJB6, EPB41L2, DNAJC5, TGFB2, CSF1, FXR1, HIVEP2, ABTB2, RTN4, FNDC3B, CCT5, ZFC3H1, USP3, VMP1, PSME4, SLMAP, IBTK, ECPAS, EXT1, AP1G1, P4HB, FIP1L1, BAIAP2L1, NFKBIA, COPB1

Decreased expression (100):
TMSB10, IGFBP3, HSPA5, VIM, FRMD4A, GAPDH, HLA-B, HIPK2, MT2A, FTL, CP, RPS6, HSP90B1, RNF213, TPT1, RRBP1, RPLP1, RPL35A, RPL23, RPS8, RPL26, MAP1B, MT1X, SP100, EHBP1,
GLIS3, AKR1B1, LOC112694756, FKBP5, CTSD, TSHZ2, ZC3HAV1, RIGI, RPL34, PBX1, PLIN2, IFITM3, EEF2, RPS5, RPL28, HLA-C, ZMYND8, RPL8, CUX1, ARF1, RPL19, GPC6, HMGB1, ZBTB20, S100A10,
RPL12, CAVIN1, RPS14, ANXA4, FLNA, RPS20, CLMP, DDX17, LMNA, RPL30, RPL31, RPLP0, ADAR, LDHA, RPL9, RPL35, PARP14, RPS24, RRM2, S100A6, HLA-E, RPL27A, EIF2AK2, ETV6, ICAM1,
EXOC4, RPS21, SERF2, TANC2, LPP, RPS19, FLNC, XAF1, ACTG1, TXNRD1, SCD, IQGAP1, RACK1, RPS15, MMP7, RPS17, UGDH, HM13, LGALS1, SDK1, GNAS, LAMB3, RPLP2, SLC7A11, RPS16
